Leishmania donovani_mouse_liver_GSE38985_microbe:259
Mus musculus, Enrichr library Microbe Perturbations from GEO

Study: GSE38985
Set type: genes differentially expressed after infection
Resource: http://www.ncbi.nlm.nih.gov/geo/

Up-regulated or higher (182):
Sult2a8, Actb, Ahsg, Akr1a1, Alad, Ambp, Aox3, Apoa1, Apoc1, Apoc3, Apoe, Apol9a, Apol9b, Apon, Arl6ip1, Atp5f1b, Azgp1, B2m, Bag1, C1qc, C2, C3, C4a, C4b, C6,
C8a, C8b, C9, Ca3, Ccl5, Cd74, Ces1f, Ces3a, Ces3b, Cox4i1, Coxfa4, Creld2, Cstb, Cxcl9, Cyp1a2, Cyp27a1, Cyp2c67, Cyp2d22, Cyp2d9, Cyp2e1, Cyp2f2, Cyp4a12a, Cyp4f14, Cyp4v3, Cyp7b1,
Cyp8b1, Egfr, Erp29, Errfi1, Fcgr4, Fetub, Fga, Ftcd, Fth1, G6pc1, Gabarapl1, Gadd45g, Gbp2b, Gldc, Glo1, Glyat, Gm12250, Ubb-ps, H2-T5, Gpx1, Grina, Gstp1, H1f2, H2-Ab1, H2-D1,
H2-DMa, H2-DMb1, H2-Ea, H2-Eb1, H2-Q5, H2-Q6, H2-T23, H2bc11, H2bc7, H6pd, Hamp, Hamp2, Hint2, Hp, Hpx, Hsd3b5, Hsd3b7, Ifi27, Ifi47, Ifitm3, Igtp, Insig2, Irf2, Irgm2, Isg15,
Keg1, Krt18, Krtcap2, Lamtor4, Laptm4a, Laptm5, Lcn2, Lgals3, Lgals3bp, Lrg1, Ly6a, Lyz1, Mcm10, Mgst1, mt-Cytb, mt-Nd4, Mup2, Mup20, Mup21, Mup3, Mup4, Mup5, Mup6, Ndufs6, Nudt7,
Orm1, Pdia4, Phlda1, Pomp, Ppa1, Psap, Psma2, Psmb10, Psmb4, Psmb8, Psmd4, Psme1, Pttg1ip, Qprt, Rcl1, Rnaset2b, Rpl34, Rpl36al, Rpl38, Rpl41, Rpn2, Rps21, Rps29, Rps6, S100a8,
S100a9, Saa1, Saa3, Scp2, Selenbp2, Serpina12, Serpina1b, Serpina1c, Serpina1d, Serpina1e, Serpina3g, Serpina3k, Serpina3n, Serpina4-ps1, Serping1, Mup1, Slc25a47, Sord, Sqstm1, Syvn1, Hc, Tmbim6, Tmsb4x, Trf, Ttr,
Tubb4b, Ubb, Ubd, Ugt2b35, Uqcr11, Urah, Vcp

Down-regulated or lower (418):
Erg28, 2300009A05Rik, Bkgd, A1bg, Aadac, Abcb11, Abcb4, Abcd3, Abcg5, Acaa1b, Acaa2, Acadm, Acadsb, Acadvl, Acat2, Acly, Acnat2, Acot1, Acot13, Acot3, Acot4, Acox1, Acsl5, Acta1, Acy3,
Afm, Agmat, Agpat3, Akr1c14, Akr1c6, Alas1, Alb, Aldh1a1, Aldh1a7, Aldh3a2, Aldh4a1, Aldh6a1, Aldob, Amy1, Amy2a5, Ang, Angptl3, Apoa2, Apob, Apof, Apoh, Apol7a, Apom, Arpc2, Asgr2,
Atf5, Atp1a1, Atp2a1, Atp5f1a, Atp5f1e, Atp5mc3, Atp5mf, Atp5mk, Atp5pd, Atp6v1e1, Bbox1, Bckdhb, Bdh1, Bhlhe40, Bhmt, Bhmt2, Calm2, Cat, Cbr1, Ccl9, Ccnd1, Cct5, Cct8, Cd164, Cd1d1,
Cd81, Cdv3, Cers2, Ces1b, Ces1c, Ces1d, Ces1e, Ces1g, Cfb, Cfhr2, Cfi, Chchd1, Chchd10, Cmbl, Comt, Cox5a, Cox6c, Cox7b, Cps1, Creb3l3, Crp, Ctsb, Ctse, Ctsh, Ctss,
Cyb5a, Cyb5b, Cyp17a1, Cyp2a12, Cyp2a4, Cyp2a5, Cyp2b13, Cyp2b9, Cyp2c29, Cyp2c37, Cyp2c39, Cyp2c23, Cyp2c50, Cyp2c70, Cyp2d40, Cyp3a11, Cyp4a14, Cyp4a31, Cyp51, Dbp, Dcaf11, Ddah1, Ddt, Ddx3x, Derl2,
Dgat2, Dmgdh, Dnajb1, Dnajb9, Dpyd, Dynll1, Dynlt3, Ebp, Ebpl, Ech1, Eci1, Eci2, Edf1, Eef1b2, Eeig1, Ehhadh, Ei24, Eif1, Eif2s3x, Eif4g2, Eif5a, Elovl2, Elovl5, Emc6, Eno1,
Ephx1, Etfa, Etfb, F13b, F2, F9, Fads1, Fads2, Fah, Fbp1, Fcgrt, Fdps, Fgg, Fgl1, Fh1, Fmo3, Ftl1, Gabarap, Gapdh, Gc, Gch1, Ghitm, Gjb2, Glrx5, Glud1,
Glul, Gm10029, H3f5, Tmed10-ps, Gm4832, Gm5069, Angptl8, Gm6548, Morf4l1b, Gm6988, Gpt, Gsta2, Gstm1, Gstm2, Gstt1, Gstt3, Gulo, H1f0, H2bc4, H3f3b, Hacd3, Hadhb, Hagh, Hao1, Hao2,
Hba-a1, Hbb-b2, Hbb-bs, Hbb-bt, Hgfac, H2ac19, H3c13, Hmgcl, Hmgcs2, Hnf4a, Hpgd, Hrg, Hsd11b1, Hsd17b4, Hsd17b6, Hsd17b7, Hsp90aa1, Hsp90ab1, Hspa5, Hspa8, Hspa9, Hspd1, Hspe1, Idh2, Idi1,
Ifitm2, Igfbp2, Igfbp4, Impa1, Inmt, Iscu, Itih2, Itih4, Itm2b, Khk, Kmo, Kng2, Kpnb1, Lamp2, Lcat, Lipa, Lonp2, Lypla1, Man2a1, Maob, Map1lc3b, Map2k1, Mat1a, Mdh2, Me1,
Mfsd2a, Mlf2, Mlycd, Mmd, Mocs2, Morf4l2, Mpeg1, Mrpl12, Mrpl20, Mrps12, Mrps18c, Msmo1, Msrb1, mt-Atp6, mt-Co2, mt-Nd1, mt-Nd4l, Mt1, Mug1, Myl6, Nadk, Nat8f1, Ndrg2, Ndufa5, Ndufa9,
Ndufb10, Ndufb4, Ndufb5, Ndufb8, Ndufb9, Ndufs3, Ndufs4, Ndufv1, Nherf1, Nit2, Noct, Npc2, Nrn1, Nt5e, Oaz1-ps, Orm2, Pah, Paics, Paip2, Pank1, Papss2, Paqr9, Pck1, Pcna, Pcyox1,
Pecr, Pemt, Pgk1, Pgm2, Pgrmc1, Pigr, Plg, Pmpcb, Polr2l, Pon1, Ppia, Ppp1r3b, Prdx5, Prelid3b, Psma4, Psmd14, Pter, Ptges3, Pygl, R3hdm2, Rab5c, Rack1, Rarres2, Rbp4, Rdh7,
Rdh9, Rer1, Retreg2, Retsat, Rgn, Rn18s, Rnase4, Rnasek, Rpl10a, Rpl18a, Rpl22l1, Rpl26, Rpl39, Rps11, Rps12-ps24, Rps14, Rps27l, Rps3, Rps3a1, S100a10, Scd1, Sdc4, Sdhb, Sdhd, Sec14l2,
Selenop, Selenot, Sephs2, Serpina1a, Serpina3m, Serpina6, Serpinc1, Sfxn1, Sif1, Sirt3, Slc22a1, Slc25a3, Slc25a5, Slc27a2, Slc38a4, Slc6a13, Slco2b1, Slirp, Sod2, Spcs1, Spp2, Sqor, St13, St6galnac2, Stard10,
Stip1, Suclg2, Sult1a1, Sult2a1, Sult2a2, Tapt1, Tdo2, Tecr, Timm8a1, Tkfc, Tm4sf4, Tmem200b, Tmem254, Tmem256, Tmt1b, Tnni2, Tomm70a, Tzmp1, Tpt1, Tst, Tuba1b, Txn1, Txndc12, Uba52, Ubl3,
Ugt1a10, Ugt1a6a, Ugt2b1, Ugt2b34, Ugt2b36, Ugt3a2, Uox, Uqcc2, Uqcrc2, Uqcrh, Urod, Vapa, Vdac1, Vkorc1, Wbp1l, Wfdc21, Ywhab, Zfyve21
